# CRCGN016_MCF10A.WT.HP_24H:G12

Organism: Homo sapiens
Source: Harmonizome dataset Carcinogenome Chemical Perturbation Carcinogenicity Signatures
Set type: small molecule perturbation
Association: gene-small molecule perturbation associations by differential expression of gene following small molecule perturbation
Measurement: gene expression by L1000 assay

erythrosine 11.22 um perturbation at 24 h in MCF10A.WT.HP (Carcinogenome)

Increased expression (22):
- AGR2 (anterior gradient 2, protein disulphide isomerase family member)
- DYRK3 (dual specificity tyrosine phosphorylation regulated kinase 3)
- DNAJB1 (DnaJ heat shock protein family (Hsp40) member B1)
- TBX2 (T-box transcription factor 2)
- ZNF318 (zinc finger protein 318)
- CLNS1A (chloride nucleotide-sensitive channel 1A)
- UGDH (UDP-glucose 6-dehydrogenase)
- GATA2 (GATA binding protein 2)
- ACAA1 (acetyl-CoA acyltransferase 1)
- PLEKHJ1 (pleckstrin homology domain containing J1)
- SESN1 (sestrin 1)
- ID2 (inhibitor of DNA binding 2)
- HBA1 (hemoglobin subunit alpha 1)
- AAMDC (adipogenesis associated Mth938 domain containing)
- BAX (BCL2 associated X, apoptosis regulator)
- PKN1 (protein kinase N1)
- SRBD1 (S1 RNA binding domain 1)
- SH3BP5 (SH3 domain binding protein 5)
- VGLL4 (vestigial like family member 4)
- RSF1 (remodeling and spacing factor 1)
- RAB7A (RAB7A, member RAS oncogene family)
- MGAM (maltase-glucoamylase)

Decreased expression (37):
GDF15, TSPAN4, DNAJA3, DNM1L, SCYL3, NPDC1, HAT1, HMG20B, TLCD3A, NSDHL, MELK, YARS2, ERGIC2, CSRP1, CANT1, DAAM1, HTRA1, CASQ2, RPS6KA1, SINHCAF, BCAP31, EXT1, POLR2L, MGRN1, ARHGEF2,
MTMR12, INTS13, E4F1, UBN1, RSAD2, WAPL, ZNF500, MT1G, CRIP2, MT1X, AIM2, NXN
